# CCR5

Organism: Homo sapiens
Source: Enrichr library LINCS L1000 CRISPR KO Consensus Sigs
Set type: genes differentially expressed after knockdown, knockout, mutation or overexpression of the named gene
Resource: https://maayanlab.cloud/sigcom-lincs/#/Download

Up-regulated or higher (246):
ABCA8 ACAA2 ACAT1 ACKR3 ACSL5 ACTA2 ADAM19 ADD3 ADGRF5 ADM ADRA2A ALDH1A3 ANKS1A ANPEP ANXA3 APOLD1 AREG ARHGAP29 ASB13 ASPN ATP6V1H BANK1 BGN BST2 CA2
CAB39 CALML3 CARD8 CAVIN2 CBFB CCL2 CCN1 CCN2 CCNF CD200 CD36 CD74 CD93 CDCA4 CDH17 CDH5 CDKN1B CES2 CFDP1 CFI CHST15 CILP CLNS1A CNN3 COL3A1
COL5A1 COL5A2 CPNE1 CRABP2 CRELD2 CTSG CXCL14 CXCL2 DAXX DDAH2 DKK1 DNAJA3 DRAM1 DSP ECM1 EDN1 EFHD1 EFNB2 EIF2S3 ETFB ETS2 F2RL1 FABP4 FAP FCGRT
FHOD1 FILIP1L FLT1 FOXJ3 FRS2 FZD6 G0S2 GAA GAB2 GALNT6 GATA6 GBP1 GEM GIMAP4 GNAS GOLGA8A GRK5 GSS HEY1 HLA-DOB HLA-DRA HLA-DRB1 HLX HNMT HNRNPL
HOXB2 HSPB1 ICAM2 IFI27 IFI44 IFI44L IFI6 IFIT1 IFIT3 IFITM1 IFITM3 IGF1 IGF2BP2 IL1R1 IL1RN IL6ST IMPDH2 ISG15 KANK1 KDSR KLF4 KRT14 LAMP3 LAMP5 LGALS3BP
LGALS4 LMO2 LOX LPL LRIG1 LRRC17 LSM5 LXN LYZ MAFB MARCKS MARCKSL1 MBOAT7 MCAM MDK MDM2 MFAP2 MMP11 MMP9 MPDZ MSANTD2 MSL1 MSX1 MT1E MT1H
MT1HL1 MT2A MTMR11 MTUS1 MVP MX1 MX2 MYH10 MYOF NAV2 NEK9 NID1 NPEPL1 NUDT9 NUTF2 OAS1 OASL OXA1L PAF1 PALMD PAPSS2 PBLD PCK1 PCM1 PCOLCE
PCYOX1L PDGFD PDGFRL PGF PIGP PLAC8 PLAT PLCG2 PLIN2 PLXDC1 PODXL POSTN PSMA7 PTPRK PTX3 RAPGEF5 RCAN1 RCN2 RFTN1 RGS4 RGS5 RNASE1 RNPS1 RRAGA RTN2
SAMHD1 SCAND1 SCML1 SELENOP SELL SERPINA1 SERPINB2 SERPINB5 SIDT2 SLC43A3 SOX9 SP110 SPARC SPARCL1 SRC SRGN TAGLN TBC1D9 TBX3 TFPI TGFB3 THBD THBS1 TLR4 TMEM14A
TMEM176A TMEM176B TNFRSF10B TNNT1 TPBG TPD52 TPPP3 TSPAN3 TUBA1A TXNL4A UGT2B15 VDR VPS28 VWF WDR7 WLS WSB1 XPNPEP1 ZCCHC14 ZCCHC24 ZNF160

Down-regulated or lower (246):
ADA, ADAMTS1, ADGRG2, ADO, AGR2, AHSP, AKAP8, AMIGO2, ANGPT1, ANO3, AP5M1, APOBEC3G, ARPP19, ASNS, ASS1, ATF4, BCHE, BCL2L1, BCR, BPGM, BRINP3, CA8, CACNA1A, CACNB2, CADM1,
CALB1, CARMIL1, CCDC86, CCDC88A, CCL4, CCND2, CD1E, CD46, CD9, CDH10, CDK8, CENPU, CHAC1, CHI3L1, CITED1, CLDN1, CLTC, COCH, COL11A1, COL4A6, CORO1C, CP, CRYM, CSGALNACT1, CTPS1,
CUX1, CXCL5, CYP24A1, DBF4, DENND1B, DEPTOR, DHDDS, DNASE2, DNM1L, DNM3, DSE, DUSP2, ELOVL4, ELP5, ENC1, ERP29, FABP6, FABP7, FAIM2, FBXO11, FEZ1, FHL1, FIS1, FOXG1, FXYD2,
GABRA5, GAL, GALNT14, GALNT7, GAP43, GCLC, GFAP, GNA11, GNLY, GPC4, GPR87, GPX3, GRIA2, GSPT2, GZMB, GZMH, HBD, HDAC9, HMGCS1, HPGD, HPGDS, HS3ST1, IFNG, IKBKE, IL13RA2,
ING3, INSM1, IPO13, IRF4, ITGAE, ITM2A, ITPR1, KANSL2, KCNJ16, KCNMA1, KCNN2, KIF1A, KLRC3, KMO, KRT19, KRT7, KYNU, LBH, LCK, LGR4, LITAF, LMO4, LTF, LYN, MAOA,
MAP7, MAP9, ME1, MED21, MGAT4A, MLXIP, MMP7, MOXD1, MRPS12, MSMO1, MXRA7, MYCN, NAP1L2, NDNF, NDP, NELL2, NKX2-2, NKX3-1, NLGN1, NPTX2, NR0B1, NUDT11, NVL, ORC1, P3H2,
PADI3, PCDH9, PCGF1, PCSK1, PCSK2, PDE4D, PDZK1IP1, PIN1, PKM, PLAAT1, PLCB1, POLE3, PON3, PPM1B, PPP1CA, PRF1, PROM1, PRPS1, PRUNE2, PSAT1, PSCA, PSPH, PTGER4, PTN, PYROXD1,
QPCT, RAB33A, RAB5C, RAD23B, RADX, RBM34, RBP4, RBPMS, RIMS3, RNF41, RPL36AL, S100A11, S100A2, S100P, SCG3, SCN3A, SDHAF3, SELENOT, SERINC5, SERPINF1, SGMS1, SH3GL2, SLC14A1, SLC1A3, SLC38A1,
SLC7A5, SLPI, SNAP25, SNRPB, SPOCK2, SRD5A1, SSBP2, SSH3, ST18, STAT4, STK26, SYT1, TCEAL2, TENM1, TENT5C, TESC, TF, TFB2M, TFDP2, TFPI2, TGFBI, TGM2, THAP1, TIMM17B, TLE5,
TMEM267, TNFRSF11B, TPD52L1, TPM4, TPSAB1, TPSB2, TTF1, TWF1, TXLNA, TXNDC9, TXNIP, UAP1, UCHL1, UTP18, VAMP8, VLDLR, VSIG4, WASF1, XCL1, YBX3, ZNF576
